Gene set: CRCGN017_MCF10A.WT.HP_24H:M11
Species: Homo sapiens
Database: Harmonizome dataset Carcinogenome Chemical Perturbation Carcinogenicity Signatures
Description: styrene 32.93 um perturbation at 24 h in MCF10A.WT.HP (Carcinogenome)
Set type: small molecule perturbation
Association: gene-small molecule perturbation associations by differential expression of gene following small molecule perturbation
Measurement: gene expression by L1000 assay

Increased expression (53):
SLC37A4, GTPBP8, LYN, PRKCQ, RAB27A, SLC5A6, COQ8A, SYK, PACSIN3, SLC75A1, COL4A5, MS4A6A, C5, DPP6, CCL2, CSTPP1, IFT52, S100A7, ZNF516, PPP1CC, ATP1B2, SLCO1C1, SINHCAF, SOX2, METRN,
ATG7, NOL4, DENND2D, PIK3C3, SYT17, ACTG2, APOE, SATB1, TOPBP1, DOCK2, FGL1, NOSIP, SRC, GATA3, PADI1, TERT, CTNNA2, LGMN, ABCA3, CD302, GCA, HAMP, CPM, PHLPP1, MNS1,
NT5DC3, ST3GAL5, EPCIP

Decreased expression (33):
HACD3 IARS2 HMG20B COPS7A MSN NGRN CD58 MTERF3 FPGS LSM5 MAGI1 CAB39 TLCD3A SMIM10L1 RPS6KC1 RBM34 ARHGEF3 GNPAT TMEM115 FOXJ2 IFRD2 FBXO7 SRP14 KRT14 YY1AP1
SLC7A5 GGPS1 DLGAP3 CUL1 PTTG1IP GTF2H5 GARS1 PRRX2
